Flufenamic-Acid
Homo sapiens, Enrichr library LINCS L1000 Chem Pert Consensus Sigs

Set type: genes differentially expressed after treatment with a drug or compound
Resource: https://maayanlab.cloud/sigcom-lincs/#/Download

Up-regulated or higher (245):
ABCC5, ACADVL, ACD, ACTC1, ADAMDEC1, ADCY1, ADGRL2, ADIRF, AFF1, AIM2, AKR1B1, AKT1, ANKRD27, ANP32E, ASPM, AXL, BHMT2, BTBD3, CA12, CACNA2D2, CCDC86, CCL19, CCN3, CCNB1, CCNE1,
CCNL1, CCR2, CD38, CD40, CD46, CDC20, CDH2, CEBPD, CENPE, CENPF, CEP55, CFB, CITED2, CLGN, CLIC2, COBLL1, COCH, CPB1, CRH, CRLF1, CSF2RB, CST3, CSTA, CTSB, CTSC,
CTSZ, CXCL11, CXCL13, CXCL9, DAAM2, DACH1, DAZAP1, DEK, DNAJA3, DSP, DST, DTL, EIF5, ELAC2, ELANE, ELMO1, ENO2, ENPP2, EPCAM, EPHB2, EPS8, EREG, EZH2, FGFR3, FGL2,
FNBP1L, FXYD6, FZD5, GABRE, GALE, GATA2, GATA3, GCH1, GCNT1, GINS1, GLS, GOLGA8A, GOLGA8H, GPD1L, GPER1, GPI, GPX3, GRB10, GRB14, GRIA2, HERPUD1, HGSNAT, HHEX, HOXB2, HSPA6,
HSPB7, HSPH1, ID1, IDH3B, IDO1, IFI30, IFRD2, IGFBP5, IRF8, ITGA4, JCAD, JCHAIN, KANK1, KCNE4, KCNK3, KHDC4, KIF11, KIF18B, KRT15, LDB2, LGR5, LIMCH1, LMNB1, LMO2, LMO3,
LRP4, LXN, LYZ, MAP4K1, MAPKAPK2, MAPKAPK5, MELK, MFSD1, MMP12, MMP3, MOK, MPO, MPPED2, MS4A3, MS4A6A, MYB, MYBL1, NAGPA, NEFH, NETO2, NINL, NKTR, NNMT, NOP56, NPIPA1,
NPY, NR3C1, NSFL1C, NTS, NUSAP1, OLFM4, OSBPL10, P3H2, PANK2, PASK, PCK1, PCLAF, PCNA, PCP4, PDE2A, PENK, PHACTR2, PIEZO1, PILRB, PLAC8, PLAGL1, PLBD1, PLCB1, PLCB4, PLIN2,
PLK2, PLOD2, PLPP1, PMM2, PMP22, POU2AF1, PPWD1, PRKAR2B, PRSS21, QPCT, RAB5IF, RANBP1, RGS13, RRBP1, RRS1, RTN1, S100A8, S100P, SAMSN1, SAP30, SCNN1A, SEMA6A, SERPINA1, SIAH2, SLC11A2,
SLC2A1, SLC3A1, SLC6A8, SMAD6, SMC1A, SMC4, SNX5, SOCS1, SOCS2, SOX11, SPG7, SPINT2, SPOCK1, SPP1, SRSF1, STK25, STK26, TARBP1, TBC1D4, TDRD12, TFF1, TFF3, TGFB1, TIMM22, TIMP3,
TMEM176B, TNFAIP8, TNFRSF11B, TOR1A, TOX, TRAF5, TSC22D2, TSPAN7, TTC39A, TXNDC9, TYMS, U2SURP, UGP2, VCAM1, VEGFA, VRK2, XBP1, ZMIZ1, ZNF318, ZWINT

Down-regulated or lower (244):
ABLIM1, ACAT2, ACOT9, ACTA2, ACTG2, ADAM10, ADGRG1, ADO, AKR1B10, ALDH3B2, ALDH5A1, ALDOC, ANK3, ANO1, ANXA1, AP2B1, APOD, APOO, AQP1, ARB2A, AREG, ARG1, ASNS, ATF3, ATP6V1D,
ATP6V1G1, ATXN1, AZIN1, BAD, BCAT1, BEX3, BHLHE40, BIK, BIN1, BPHL, BTK, CADM1, CCDC6, CD52, CD59, CD99, CFH, CHEK2, CHIT1, CHL1, CLDN8, CLTB, CNOT4, COBL, COL3A1,
COL5A2, CRABP2, CRISP3, CRK, CSNK2B, CTSK, CTSO, CXCL14, CXCL8, CYP1A1, DAD1, DCN, DCXR, DDAH1, DDIT4, DEFB1, DKK1, DMAC2L, DNASE2, DNMBP, DPYSL3, DSG1, E2F2, ECI2, EGR2,
EGR3, EHF, EIF4EBP1, EMP1, EXOC5, EXPH5, FABP5, FABP7, FBLN5, FEZ1, FGF1, FJX1, FLNA, FLRT3, FOXC1, FST, GAL, GALC, GATA6, GATM, GPC3, GPM6A, GPM6B, GPR65, GSTM3,
HAL, HBB, HERC5, HP, HPGD, HPSE, HS3ST2, HSD17B2, IFI27, IFI44, IFI44L, IFI6, IFIT1, IFITM2, IGF2BP3, IGFBP4, IKBKE, IL13RA2, IL1A, IL1RN, INHBB, ISG15, ITGB4, ITM2A, KDM5A,
KLF10, KLK10, KLK11, KLK13, KRT1, KRT2, KRT5, LAGE3, LAMA2, LAMP2, LCN2, LGALS4, LIF, LPIN1, LPL, LTF, LYRM2, MAFF, MAGT1, MBP, MIA, MICB, MMP10, MMP19, MOAP1,
MSMO1, MTUS1, MX1, MYL9, MYO1B, NAB1, NDUFB1, NDUFB7, NEBL, NLGN4X, NR5A2, NRBF2, NRN1, NRP1, NT5E, OAS2, PADI2, PCOLCE, PDGFRL, PDZD2, PECR, PEG10, PELI1, PER3, PFDN5,
PHKA1, PIK3C3, PLEKHB1, PLIN3, PLLP, PLS3, PPARG, PPIE, PQBP1, PRDX4, PRKX, PSAT1, PSMD10, RAB11FIP1, RAB20, RAB40B, RASSF2, RGCC, RHOC, RNASET2, RNF167, RPS26, RPS4Y1, RPS6KA2, RRAGD,
RTN2, SCARB2, SCGB1A1, SERPINA3, SFTPB, SFXN3, SLC5A6, SMYD3, SNCA, SNX7, SORL1, SOX9, SPATS2L, SPINK1, SPOCK2, SPRY2, SRPX, SRPX2, SSBP2, ST3GAL5, STAG2, STK10, STUB1, SUV39H1, TAF9B,
THYN1, TM4SF4, TMC5, TMEM255A, TREM1, TSPAN8, TUBB2A, UBR7, UGT2B15, VTCN1, VWA5A, WASL, WLS, ZBTB18, ZBTB43, ZFPM2, ZKSCAN1, ZMAT3, ZNF395
